GYS1
Homo sapiens, CM4AI KOLF21J CRISPRi Gene Perturbation Atlas, Harmonizome

Up-regulated genes (231):
SLC26A4, PTPN23, GLIPR1L2, EZHIP, WFDC1, SRP19, CD160, NOX4, ALDH3A1, PCDHGB5, NEUROG3, VTCN1, RNF25, ICAM5, RASA4B, CTXN2, SNRPB, BPIFB1, SIRPA, AAR2, ADGRF5, TDRD9, CFB, P2RX2, C18orf63,
MAGEB17, PDCD1, GJD2, IL2RA, EIF4A1, TDG, C2CD4B, ITIH6, DLL1, FBLN2, THTPA, AOC1, C3orf80, GC, TRIM31, SLCO2B1, AQP1, PCDHA11, SIX6, CD53, SLC6A2, GPR37L1, CTRC, ITGB7, HCRTR2,
CALHM5, PRB1, OR52E5, H2BW2, RAB20, IRX5, BMP5, ADGRG7, RPS23, FNDC9, EMCN, RAB3GAP2, OR10A4, LDLRAD4, GABRA4, TTC9B, PRM1, LGALS2, TEX29, LAMP3, FYB1, PDF, FGF8, WWC3, GJA4,
SOAT2, ATP5F1B, TIE1, TMEM119, CREB3L3, SGTA, SLFN12L, ARPC2, S100Z, DCBLD2, STRA8, SPDEF, SHE, ANXA13, IL1B, MEIKIN, PRSS22, NPM1, TAS2R42, FAM50A, SDR9C7, SH3GL1, MTHFD2L, SPATA22, NUTM2B,
SHCBP1L, MYL1, NR4A3, PROZ, SPAAR, TSPAN1, LARGE2, AHSG, VMA12, ADH6, CYP4F12, HNF1A, TMEM254, CCDC170, TSPAN13, DZANK1, TRAPPC10, ADRA2B, CD19, MED4, GCNT7, RAB36, CD1C, ERVH48-1, PCDHA13,
HEPACAM, KASH5, SPAG8, PRSS55, CIMAP2, KLRF1, PPP1CC, RSPH10B2, PSMB1, EXOC3L1, TGM2, DOK2, MIA, H3C3, MBOAT4, ANKRD62, MMP12, TCEA3, DUSP13B, CXCL2, ADK, KLK11, BHMT2, GRIN1, REN,
KLB, CFAP45, FGD2, VSIG10L2, ZBTB14, GPR149, TPH1, SPTBN5, RIN3, CPB1, SLC6A1, H3-5, CD8A, TDRD6, CYP26A1, VGLL2, LOC124906010, PF4V1, GOLGA8N, MAP4K2, PGP, TPM1, OR52E6, FBXO41, RAD23B,
BCO1, ZNF215, KCNH3, TLX2, CCL19, ALOX15B, CCR8, RTP4, LRRIQ4, SYNGR4, POPDC2, SPATA46, OR56A4, DHRS2, C20orf144, MIOX, SFTPB, UGT2A1, HAT1, TMEM217, IRAK4, MINAR2, LOC124903317, TSC22D2, GSC2,
PSTPIP1, SRARP, OSBPL5, ZNF831, RAB12, PSG3, LTBP2, TEX53, LRRC25, SMPD3, MAS1, BCAS1, OR56B1, CCN3, TAS2R60, OTOP2, PCDHA2, SLC35G6, FADS6, TRPV6, INPPL1, CCDC154, ALK, PABPC1L2B, PCDHB6,
PEAK3, MSX2, APOBEC3F, FAM13B, ANXA8, PLGLB2
